CPC006 RMUGS 6H-BRD-K90999434-10.0
Homo sapiens, Enrichr library LINCS L1000 Chem Pert

Set type: genes differentially expressed after treatment with a drug or compound
Resource: https://clue.io/

Up-regulated or higher (45):
ABL1, ACSL5, ADH5, ALDH18A1, ALDH9A1, ALDOA, ALG12, ALMS1, AMT, AMZ2, ANAPC5, ANKRD36BP2, APOA1, ATP6V0C, AURKA, BEND5, BOP1, C5, CA5BP1, CCL18, CD58, CDC27, CLEC1B, CLEC2B, CPS1,
CSK, DDX3X, DNTTIP2, EIF4B, GNAS, GNB5, HCG4, IGHM, KCND3, LAGE3, NOTCH1, NUS1P3, PCNX4, PGGT1B, PTPN6, RECK, RPL39L, STX1A, TMEM267, TRIM13

Down-regulated or lower (68):
PPP1R17 CYP1A2 PKLR NR2F6 PNLIPRP2 CTTN HLA-F-AS1 SLC2A6 RAB3GAP2 SPINK2 ATP2B3 PTPN12 NQO2 ACTL7A AFF1 PRX BMP7 PBX1 ENDOU NSUN5 SOX11 EDA2R RPA1 PCBD1 ITGB3
ZNF83 NSUN5P1 RPL18 MYDGF CAPRIN1 PPP2R3C TLE6 WSB2 PLXNA1 DNM1L MTMR7 XPNPEP2 PMPCA SERPINB13 TGM2 RARB CALCRL IMPDH1 PMEPA1 CD63 AP1S1 ADK REEP4 AGPAT2 CRYGB
NCR3 MAP2K2 DAXX ATP2C1 DYNC1LI2 WASHC5 IMPG1 ATP6V0E1 CAPG IFNGR1 RREB1 WNT7A ST3GAL6 NPEPL1 IFT122 ACO2 CRYGC PTN
